Gene list: CPC004 HCC515 24H-amoxapine-10.0
Species: Homo sapiens
Database: Enrichr library LINCS L1000 Chem Pert
Set type: genes differentially expressed after treatment with a drug or compound
Resource: https://clue.io/

Up-regulated or higher (61):
ABI2, ABL1, ADCY9, AK2, ALOX5AP, ARHGAP28, ARID4B, ATP6V0E1, ATRAID, ATXN2L, BRD3OS, CA12, CACNA1D, CBFA2T2, CCHCR1, CCL8, CDK2AP1, CFAP45, CHRDL1, CIAPIN1, CLCN7, CLN5, CLPX, CLTA, COL6A3,
DBI, DDX4, DLGAP4, DNAJC9, EP400, ESR1, FBXO11, FGA, FRMPD1, FRS2, GMNN, GNAI3, GNB5, GPR135, HDGFL3, HLTF, HSPA13, IGHM, ITGA4, KCNK7, LSM14A, MARS1, MOG, NAXD, NOTCH1,
NRTN, NTRK2, NVL, OR10J1, SBSPON, SPP1, STK10, TRIM13, TRIM2, VIPAS39, ZWINT

Down-regulated or lower (39):
ACSBG1 ADSS2 AKT1 AMIGO2 ANO10 APRT ASPH ATP6V1D B4GALT1 BCAR3 CBLB CCDC33 CCDC40 CDKN2D CLDN7 COMT CRTC3 CRY2 DCP1A DPYD DSCR4 EPB41L1 GFI1B HCG4 HCN2
IGFBP2 IL6ST KCNJ12 KIR2DS5 LINC00574 PDIA6 PLEKHJ1 PUS7L SATB1 SNHG20 TACC2 TRPM3 WASF3 WEE1
